CPC017 A549 24H-rs 17053 hydrochloride-10.0
Homo sapiens, Enrichr library LINCS L1000 Chem Pert

Set type: genes differentially expressed after treatment with a drug or compound
Resource: https://clue.io/

Up-regulated or higher (105):
ABCE1, ABL1, ACTL7A, ADAM20, ADCY9, AHR, AKR1C2, AMACR, AMZ2, ANXA2P2, APEH, ARHGAP12, ARHGAP28, ASCL1, ATP6V0C, ATP6V0E1, ATP6V1C1, AZI2, BATF, BHLHE40, CA12, CACNA1D, CACNB1, CACYBP, CASP6,
CBFA2T2, CBLL1, CCDC144A, CDC14B, CDC20, CDH3, CDK2, CDK4, CDS2, CFAP45, CHMP2B, CHN1, CHRDL1, CHRND, CIZ1, CLASP2, CLCN7, CLDN18, CLPX, CLTA, COL1A1, COPS8, CRISP1, CRISP3, CRK,
CUL4B, DCAF6, DEXI, DLGAP1, DLGAP4, DNAJC6, DNAJC9, DNMT3L, DPY19L2P2, DSG2, DTL, EAPP, ELP4, EP400, FRS2, GABBR2, GCLC, GFAP, GHR, GNA11, GNAQ, GNB5, GPR12, GTF3C1, GUCY1B1,
GUCY1B2, HAT1, HBS1L, HERC5, HUS1, IDH1, IPPK, KLC1, KLHL27, L1CAM, LOXL1, MSH6, MTF2, NAXD, NMT1, NOTCH1, NRF1, NUP214, PLA2G2E, PMAIP1, PROS1, RPL39L, SCCPDH, SIRT3, STAMBP,
STK10, TRAP1, TRIM13, TRIM2, ZC3H7B

Down-regulated or lower (51):
WSB2, IFI44L, ADCK2, XBP1, CBS, PLXNA1, ITCH, URI1, CHD7, EID1, SLC35F2, PPID, MARS1, TRPM3, RHOV, PLEKHH3, CYP2D6, ZBTB3, NPHS1, CLSTN1, PTPN21, OXCT1, DR1, PHC1, REEP4,
DNAI2, TBC1D1, FBLN2, CCNC, ECEL1, ZNF83, PSMA7, NOP14-AS1, ADARB1, GM2A, WNT7A, ARFRP1, SNHG20, ANXA11, DCUN1D4, TAFAZZIN, IPO9, DRAM1, CREB3L1, SOX11, REX1BD, AURKA, ANK2, FGA, STMN1,
CDK10
